Organism: Homo sapiens
Source: Enrichr library Gene Perturbations from GEO
Set type: genes differentially expressed after knockdown, knockout, mutation or overexpression of the named gene
Resource: http://www.ncbi.nlm.nih.gov/geo/

Up-regulated or higher (546):
ZUP1 MAN2A1 PTHLH SEC62 CTSC POP1 PAN3 MPZL2 RPIA DDHD2 SPRED1 ANKRD13C LAMB3 CD274 SMARCAD1 PFKFB3 ETNK1 MALAT1 LOC100506748 ZNF23 CAB39 B3GALNT1 EPS15 PPAT CXCL1
PPP1R15B TRIM52 KRTAP2-3 MACIR ZNF267 ZBTB2 TMX3 ERI1 FLJ44896 RABGGTB ADAMTS1 N4BP2 RAPH1 STK39 ZNF468 WWP1 NPIPB5 SNX30 PEAR1 SCG5 DMTF1 MAP3K21 ESF1 PTPN20 LOC100130476
TMCC3 LOC100507455 LINC00621 EREG MMP1 TNFAIP3 MIR646HG TRAPPC6B DUSP4 NUFIP2 THBD ZNRF2 PODXL TGFA TMEM200A KIF5B DNAJC10 ZNF300 BCLAF3 IL24 MMP3 LOC100287515 NOP58 PPIP5K2 ZNF239
ALMS1 EXOC8 DNAJB14 ODC1 ELL2 ATP2B1 ZBTB41 ZNF565 ZNF195 ZNF721 FEM1C HYCC2 RGMB LOC100289230 LCOR MIR100HG BIRC2 DNAJB9 SNAPC1 TMEM87A RIOK2 PJA2 AKAP12 ZNRF3 CXCL2
C2orf69 STEAP1 FAM167A NET1 NAMPT GSAP SHCBP1 ZNF112 SOCS6 CEP170 SLC35A3 GREM1 THAP9-AS1 LYAR NR4A2 UAP1 ZNF680 PHF14 DKK1 DPY19L3 PRPF39 BIRC6 PAK1IP1 DMXL1 ZNF623
DIS3 DUSP5 VGLL3 RIOK1 KLHL42 MCM10 ANAPC4 FERMT2 GK5 NABP1 TWIST2 GORAB DPP8 EAF1 BAZ1A RLF ITGB6 SHPRH SEH1L SOCS5 LYSMD3 INTS2 RANBP2 LOC153577 IFNE
ZNF146 AGL FAM217B SMURF2 GCNA GTF2H2B PLEKHH1 PIGW DNA2 SLC19A2 MYO10 ZNF236 SLC30A9 ZNF304 CXCL8 NECTIN3 SPRTN NPTX1 CHST2 MTMR6 ZSCAN29 MAMLD1 ITPRIP WDR20 GCH1
CDC73 USP9Y AGO2 BMP2 KRIT1 ARHGAP12 GPAT3 INSIG2 FNBP1L GTF2H2 RANBP6 MSH2 FOXD1 BDNF TXNDC16 ZNF322P1 CRY1 DNAJC25 SLC30A7 APPL1 SACM1L KDM7A CCL20 CCDC47 CYP24A1
SLTM LIN7C AHCTF1 FKBP14 KLF5 MALT1 EGR3 FKTN SGMS2 RGS2 DNAJA1 C7orf57 MICU3 ZNF823 NIP7 TMEFF1 LOC100507248 ASCC3 PLOD2 CHSY3 TAF1A RSRP1 TRMT6 IL1B GOLGA8A
NUS1 ALG10B ABHD13 FAR1 ZNF432 PSMA3-AS1 POGLUT3 SLC12A2 LOC100289049 RASA2 ACSL3 HNRNPU MED4 ANTXR2 ASAP2 GOLGA6L5P SNHG3 MEIS3P1 OXSR1 MAK16 MAP4K4 DAW1 HNRNPA2B1 EPHA2 LOC100506076
SNHG1 EDN1 HSP90B1 DPY19L2P2 LOC100506935 MOB1B ADAM10 GRAMD2B RAB21 ZNF485 GFPT1 PDIK1L ZNF600 SENP6 SNX9 RRP15 FZD8 BTAF1 PTGS2 FUBP1 RBMS1 ZNF280C SPOPL PPIL4 KLHL2
CWC22 SGK3 ATP8B1 EIF3A ADAM1A UTP14C TMEM41B UTP15 CD55 HS3ST3A1 ZNF700 SERINC1 GNL2 JARID2 CEMIP2 RPS6KA3 FAM177A1 ZNF84 ATP1B1 KLHL21 ZNF283 ITGA6 CCT6A3P NEK7 CLDN1
HACE1 STARD4 LOC100507345 GLIPR1 ZC3H12C CEBPZ CUL2 HAUS6 NT5E BBS7 CDK17 SPRY2 PDZD8 KRT34 SMIM15 NUP35 ZSWIM6 POLR3F RAI14 CYP20A1 USP45 TOR1AIP1 TMEM64 CAPRIN2 ZNF430
SAMD8 AMD1 TOGARAM1 LOC283357 LOC100510542 LIF ZNF25 MIGA1 FAM20B EIF1AX ALDH1A3 PRPF3 PALM2AKAP2 NCR3LG1 OTUD6B G0S2 GEN1 TAF5L PRPF38B LOC338620 NEAT1 SMG1P3 LRRC58 NHS EOGT
ZHX1 IL11 PKD2 FZD6 CHSY1 HEATR5A TFPI2 ACVR1 LOC100288675 ZNF30 PLAT THUMPD1 LRRC8C EIF5A2 MAP4K5 METAP2 UBE2Q2 RIMKLB UGDH KIF3A RNF138 PDS5A C6orf141 SUSD5 SLC35G2
RAB11FIP2 NPHP3 ZNF850 SMN2 RASSF3 RPS24 LIPG FAM13B ARL13B ZNF670 FLVCR1 RECQL KNTC1 KBTBD11 ZNF268 MIR4453HG PUS7 ICE1 RGPD8 FGF2 NR3C1 NFXL1 LOC285812 CREB5 HERC4
CCNE2 SERTAD2 GOLGA8B IL6 SLC20A1 PIGA PBDC1 DDX21 LOC100288693 ST3GAL5 PTGR2 HERC2P9 MPHOSPH10 LY75 NT5C3A ZNF260 ZFP69B FAM110C HIVEP1 EIF3J ZFP69 PIP4P2 SS18L1 DDX55 RPS6KC1
TMEM181 ZBTB1 SCARNA15 SLC25A32 DDX18 CMTR2 SACS ASNSD1 SIRT1 CEP83 MTR FOSL1 FBXO11 CYP27C1 LRP8 NCEH1 SNHG5 MLPH TAF1D USP53 KBTBD8 PDCD5 BMS1 BMPR1A LIG4
NRIP1 ATP2C1 MIR17HG SNHG12 GUF1 SLK MTM1 IL13RA2 MAP4K3 NSRP1 OLR1 SHISA2 SUCO INHBA LOC286052 SERPINB2 MSANTD2 TTC14 LOC158402 FAM221A GOLGA8H ELOVL7 RBM18 ETS1 HSPH1
WDR47 ZBTB21 PTP4A1 LNPK FST FOS PCDH7 TMEM87B ADAT2 SH2B3 GEM PTX3 NOL8 GLCE ATF1 TMEM158 SDC4 GPBP1 METRNL SNHG19 PALS2 HOMER1 FAM107B CLK1 HS3ST2
NUP58 ANKRD46 MBD4 SPAG1 STYK1 BRIP1 LRP12 BZW1 KCTD9 LOC100133660 CSGALNACT2 VCPKMT PNN ABCB10 SETD6 SOX9 ARL5B IL1RAP SOWAHC IPO7 TMA16 DLEU2 WDR3 CXCL3 ITGA2
TRPC1 PGBD5 SYNCRIP ZNF542P PLAUR STK17A HNRNPA1 DDX46 DFFB UBLCP1 HAS2 CHUK SNX16 BCL2A1 CYP27B1 ZNG1F ATL1 SPHK1 TBCEL CHD1 AGPAT5

Down-regulated or lower (54):
PSRC1, OAS1, ISG15, IFITM1, CMPK2, TP53TG1, GRAMD2A, DDB2, MX2, IRF9, NUPR1, ISCA2, PNRC1, TPX2, ORAI3, KIF20A, NDUFA3, ZNF750, UBE2L6, PSMB9, TRIM6, EFNA1, IFIT3, FAM117A, PIK3C2B,
IFI27, C14orf93, ID3, RNF135, FILIP1L, GIMAP2, MX1, CYP1A1, GPR87, LOC100507516, TIPE1, CKS2, IFIT1, KRT16, CDCA3, CYB561A3, KRT15, H2AC6, IL20RB, KRTDAP, TMEM187, USP18, MSRB1, TENT5B, RMI2,
DENND2B, NDC80, IRF7, SACK1D

Gene set: HNRNPU-AS1 OE human GSE9951 sample 1573
Study: GSE9951
